Gene set: DNA2
Species: Homo sapiens
Database: Harmonizome dataset CM4AI KOLF21J CRISPRi Gene Perturbation Atlas
Description: DNA replication helicase/nuclease 2. This gene encodes a member of the DNA2/NAM7 helicase family. The encoded protein is a conserved helicase/nuclease involved in the maintenance of mitochondrial and nuclear DNA stability. Mutations in this gene are associated with autosomal dominant progressive external ophthalmoplegia-6 (PEOA6) and Seckel syndrome 8. Alternatively spliced transcript variants have been found for this gene. [provided by RefSeq, Sep 2014] (NCBI Entrez Gene Database, 1763)
Set type: gene perturbation
Association: gene-gene perturbation associations by differential expression of gene A following perturbation of gene B
Measurement: gene expression by RNA-seq

Increased expression (149):
- THYN1 (thymocyte nuclear protein 1)
- RUFY3 (RUN and FYVE domain containing 3)
- CDHR3 (cadherin related family member 3)
- MCRS1 (microspherule protein 1)
- LIN52 (lin-52 DREAM MuvB core complex component)
- DIPK1A (divergent protein kinase domain 1A)
- OFD1 (OFD1 centriole and centriolar satellite protein)
- TTC1 (tetratricopeptide repeat domain 1)
- CYFIP1 (cytoplasmic FMR1 interacting protein 1)
- SH3YL1 (SH3 and SYLF domain containing 1)
- MGAT1 (alpha-1,3-mannosyl-glycoprotein 2-beta-N-acetylglucosaminyltransferase)
- CRYBG1 (crystallin beta-gamma domain containing 1)
- NUDT21 (nudix hydrolase 21)
- ZNRD2 (zinc ribbon domain containing 2)
- YPEL3 (yippee like 3)
- CEP350 (centrosomal protein 350)
- SFMBT2 (Scm like with four mbt domains 2)
- STK39 (serine/threonine kinase 39)
- CPD (carboxypeptidase D)
- NSG1 (neuronal vesicle trafficking associated 1)
- PIK3R4 (phosphoinositide-3-kinase regulatory subunit 4)
- TAF1 (TATA-box binding protein associated factor 1)
- MGAT4B (alpha-1,3-mannosyl-glycoprotein 4-beta-N-acetylglucosaminyltransferase B)
- ETV6 (ETS variant transcription factor 6)
- PSMF1 (proteasome inhibitor subunit 1)
- MIOS (meiosis regulator for oocyte development)
- TTC7A (tetratricopeptide repeat domain 7A)
- CNOT11 (CCR4-NOT transcription complex subunit 11)
- ABHD2 (abhydrolase domain containing 2, acylglycerol lipase)
- C11orf24 (chromosome 11 open reading frame 24)
- RAP2B (RAP2B, member of RAS oncogene family)
- FCHSD2 (FCH and double SH3 domains 2)
- MIEN1 (migration and invasion enhancer 1)
- EPC1 (enhancer of polycomb 1)
- TMTC2 (transmembrane O-mannosyltransferase targeting cadherins 2)
- ZNF814 (zinc finger protein 814)
- AKR7A2 (aldo-keto reductase family 7 member A2)
- RNF10 (ring finger protein 10)
- ZDHHC4 (zDHHC palmitoyltransferase 4)
- MRPL10 (mitochondrial ribosomal protein L10)
- SUCLA2 (succinate-CoA ligase ADP-forming subunit beta)
- WDR48 (WD repeat domain 48)
- ACO2 (aconitase 2)
- TMEM208 (transmembrane protein 208)
- TMEM201 (transmembrane protein 201)
- SNX2 (sorting nexin 2)
- KIF3B (kinesin family member 3B)
- CD200 (CD200 molecule)
- ABHD18 (abhydrolase domain containing 18)
- ALKBH2 (alkB homolog 2, alpha-ketoglutarate dependent dioxygenase)
- LTV1 (LTV1 ribosome biogenesis factor)
- PACS1 (phosphofurin acidic cluster sorting protein 1)
- KDM4C (lysine demethylase 4C)
- PRKCA (protein kinase C alpha)
- NDUFS1 (NADH:ubiquinone oxidoreductase core subunit S1)
- CAPZA2 (capping actin protein of muscle Z-line subunit alpha 2)
- FASTKD1 (FASTK mitochondrial RNA regulator 1)
- CRKL (CRK like proto-oncogene, adaptor protein)
- SPATC1L (spermatogenesis and centriole associated 1 like)
- AKAP13 (A-kinase anchoring protein 13)
- SPC25 (SPC25 component of NDC80 kinetochore complex)
- CCAR1 (cell division cycle and apoptosis regulator 1)
- GPR176 (G protein-coupled receptor 176)
- LDHB (lactate dehydrogenase B)
- NDN (necdin, MAGE family member)
- THUMPD1 (THUMP domain 1 NAT10 acetyltransferase adaptor)
- CNOT9 (CCR4-NOT transcription complex subunit 9)
- MAIP1 (matrix AAA peptidase interacting protein 1)
- SCAMP3 (secretory carrier membrane protein 3)
- PPP1R15B (protein phosphatase 1 regulatory subunit 15B)
- BCLAF3 (BCLAF1 and THRAP3 family member 3)
- PIGH (phosphatidylinositol glycan anchor biosynthesis class H)
- SKIC2 (SKI2 subunit of superkiller complex)
- TYW1 (tRNA-yW synthesizing protein 1 homolog)
- PHB1 (prohibitin 1)
- CILK1 (ciliogenesis associated kinase 1)
- DYNLT2B (dynein light chain Tctex-type 2B)
- PLPPR5 (phospholipid phosphatase related 5)
- LRWD1 (leucine rich repeats and WD repeat domain containing 1)
- GAS6 (growth arrest specific 6)
- MRPS30 (mitochondrial ribosomal protein S30)
- GCA (grancalcin)
- ATCAY (ATCAY kinesin light chain interacting caytaxin)
- SHQ1 (SHQ1, H/ACA ribonucleoprotein assembly factor)
- NHSL2 (NHS like 2)
- C2CD3 (C2 domain containing 3 centriole elongation regulator)
- BEND4 (BEN domain containing 4)
- RPL11 (ribosomal protein L11)
- NOP53 (NOP53 ribosome biogenesis factor)
- CDK7 (cyclin dependent kinase 7)
- VAT1 (vesicle amine transport 1)
- ZNF444 (zinc finger protein 444)
- POLR2D (RNA polymerase II subunit D)
- CADM1 (cell adhesion molecule 1)
- ATP5PD (ATP synthase peripheral stalk subunit d)
- SEC23IP (SEC23 interacting protein)
- XRCC1 (X-ray repair cross complementing 1)
- ARHGAP28 (Rho GTPase activating protein 28)
- ZKSCAN3 (zinc finger with KRAB and SCAN domains 3)
- ARFGEF2 (ARF guanine nucleotide exchange factor 2)
- B4GAT1 (beta-1,4-glucuronyltransferase 1)
- SHMT2 (serine hydroxymethyltransferase 2)
- TSEN34 (tRNA splicing endonuclease subunit 34)
- NFAT5 (nuclear factor of activated T cells 5)
- NCAM1 (neural cell adhesion molecule 1)
- SOBP (sine oculis binding protein homolog)
- SDHD (succinate dehydrogenase complex subunit D)
- RGS10 (regulator of G protein signaling 10)
- ACTC1 (actin alpha cardiac muscle 1)
- PGS1 (phosphatidylglycerophosphate synthase 1)
- GCHFR (GTP cyclohydrolase I feedback regulator)
- FERMT2 (FERM domain containing kindlin 2)
- ZFYVE21 (zinc finger FYVE-type containing 21)
- DCTN6 (dynactin subunit 6)
- COL6A1 (collagen type VI alpha 1 chain)
- CTCF (CCCTC-binding factor)
- MRPS10 (mitochondrial ribosomal protein S10)
- MFSD11 (major facilitator superfamily domain containing 11)
- SIGIRR (single Ig and TIR domain containing)
- NOX4 (NADPH oxidase 4)
- KIF15 (kinesin family member 15)
- LOXL3 (lysyl oxidase like 3)
- SGSM3 (small G protein signaling modulator 3)
- BET1 (Bet1 golgi vesicular membrane trafficking protein)
- HAPLN4 (hyaluronan and proteoglycan link protein 4)
- USP53 (ubiquitin specific peptidase 53)
- HEXA (hexosaminidase subunit alpha)
- FBXO2 (F-box protein 2)
- RPP30 (ribonuclease P/MRP subunit p30)
- DCUN1D3 (defective in cullin neddylation 1 domain containing 3)
- CCDC141 (coiled-coil domain containing 141)
- SMARCD2 (SWI/SNF related BAF chromatin remodeling complex subunit D2)
- ASPSCR1 (ASPSCR1 tether for SLC2A4, UBX domain containing)
- ZGRF1 (zinc finger GRF-type containing 1)
- NUDT16L1 (nudix hydrolase 16 like 1)
- SNX17 (sorting nexin 17)
- DHRS1 (dehydrogenase/reductase 1)
- SRPRB (SRP receptor subunit beta)
- ZNF169 (zinc finger protein 169)
- PRPF39 (pre-mRNA processing factor 39)
- LYPLA2 (lysophospholipase 2)
- TTC3 (tetratricopeptide repeat domain 3)
- NUDCD3 (NudC domain containing 3)
- GPR75-ASB3 (GPR75-ASB3 readthrough)
- HSP90AB1 (heat shock protein 90 alpha family class B member 1)
- FOCAD (focadhesin)
- PAPOLA (poly(A) polymerase alpha)
- FZD3 (frizzled class receptor 3)
- FAT3 (FAT atypical cadherin 3)

Decreased expression (82):
LRPPRC BRD2 ZDHHC20 MIDN ZNF718 UBE2R2 CLYBL TRIM2 RPRD2 WDR20 DDX3X DHTKD1 MRFAP1L1 ANKLE2 BUB1B KIF16B ICE2 ATAD2B LRRC59 OGFOD1 NOL7 LSM14A WWC3 WWC1 GABPA
MRPL9 RHPN2 UFC1 RMND5B SERPINH1 AURKB CPEB3 SLC35F2 ATL3 MOB1B SPATA13 DOCK5 TRPM7 MCL1 HSD17B4 CHIC1 ELF2 RNH1 ATG14 SUV39H2 SPTAN1 ME1 ITPR3 NUB1 GRHPR
HEBP1 ACTN4 SGK1 DIS3L2 WDR19 TTL USP24 NT5DC3 PMS1 ATP6V1C1 DBNDD2 NDUFAF5 DGKZ UBE2Q1 SKP2 MGMT SMURF2 COL1A2 RPL26L1 DNPEP CDKN2AIP ZFC3H1 FBXO17 ZNF277 ZNF286A
CNDP2 SLC6A8 WDR59 SGO1 STX6 TSC22D1 PTEN
